Organism: Homo sapiens
Source: Harmonizome dataset LINCS L1000 CMAP CRISPR Knockout Consensus Signatures
Set type: gene perturbation
Association: gene-gene associations by differential expression of gene A following perturbation of gene B
Measurement: gene expression by L1000 assay

Increased expression (248):
FIS1, MAP7, CXCL13, AKR1C3, SLC38A1, MBOAT7, KRT19, CD9, SPINT2, SLC14A1, CXCL9, CA12, TNNT1, PEG10, PERP, INHBA, PALLD, SMAD7, NXN, SH3TC1, ZBED2, PTK2B, MZB1, ENC1, KDELR3,
TPD52L1, AMIGO2, DEPTOR, KRT7, PFKM, ID1, MICAL2, TGM2, MN1, CTSZ, RIT1, GNA11, NUPR1, FBN2, PLK2, GALNT3, HMOX1, GNG11, CCNG2, NID2, MAGEA3, AK1, EMP3, TMEM243, PHACTR2,
PPP1R3C, FZD2, SULF1, FUCA1, TGFB1, AMDHD2, G6PD, SLC7A7, QPCT, PPP3CA, FKBP11, YME1L1, TP53I3, NPR3, CD38, ST18, ALDH3A2, PGGHG, NEAT1, COMP, CKS2, CDA, PDE4DIP, S100A4, AKAP8L,
SPOCK1, H2BC12, SSBP2, ITGAE, ANXA4, HACD1, HIRA, TPSAB1, ASNS, HES1, IPO13, YPEL5, IKZF1, SMYD3, MET, HDDC2, PLCB1, VEGFC, COMMD3, ANKRD36, PCP4, CYP24A1, KDM6A, LRRC15, XIC,
FAM30A, LTF, CREB1, KLHL24, BAX, AMH, EIF4G3, MEST, RASA1, HIC2, SYNE3, LGALS2, FAM117A, ELN, DSE, ANGPT1, GALE, RNF6, PRAME, SMC1A, UBE2M, GPRC5A, SNAI2, FSTL3, ERBB3,
MIOS, UAP1, AKAP9, PHYH, IER5, KRT18, LAMB1, FTH1, RBX1, CUX1, ZSWIM8, CTNND1, TRAM1, NOTCH1, CKM, LOX, SEMA3C, PIK3CA, AP5M1, RXRA, LDOC1, TFPI2, PKD2, CD55, H1-2,
KIF5B, LRBA, MAGED1, MARCHF6, S100A8, TCF4, NNMT, KCTD5, PLD3, SC5D, LRP5, PSMC2, ALDH2, CYP4F11, PTP4A1, BPGM, TRRAP, TPM4, RAP1GAP2, AKR1C2, FKBP14, WASL, SLC2A6, DDX3X, COL11A1,
RIN2, CCDC92, STAT4, CHST12, SUGCT, SRPK2, POU2AF1, RABAC1, CD14, AKAP13, KHNYN, SLC2A5, GOLIM4, RBCK1, DPYSL2, DACH1, EGFL7, PLA2G4A, NR0B1, ZNHIT1, MAGEB2, WIZ, B4GALT3, CXCL11, GCNT3,
CYBRD1, CEBPG, PRKCZ, TAX1BP3, F2RL1, FIP1L1, MYRF, UBE2L6, GTF2A2, PXN, BLNK, BLVRB, PIEZO1, CHST2, LTBP2, CTBP2, HEBP2, ABCB6, PDE10A, ABCG1, TRAPPC3, TCAF1, CCR2, TNFRSF17, MMP2,
LRP4, SLC31A2, EXT1, GAS6, CYP1B1, BCL7B, GALNT14, CHST15, CLDN4, P2RX1, WASF1, PHLDA2, ZSCAN18, SLC39A4, GZMA, TIMP3, SUN1, INPPL1, ATXN10, CLGN, S100P, POLR2J2, CUL7

Decreased expression (249):
CXCL14 MT1E NIBAN1 ARID4A MT1H MT1HL1 CRABP1 LSM5 A2M MT1X MT2A LYN PTPRN2 FCGBP DNAJA3 MT1F TYRP1 TUBB2A SYBU AQP3 CFI FABP5 ADAT1 S100A7 NES
FABP7 MT1G LCP1 OPHN1 DEFB1 PTPRZ1 DAXX IL17RB KHDRBS3 AQP1 MCAM EDNRB KRT1 EIF1AY DMD AK4 FGF13 KARS1 LRIG1 LORICRIN CA2 TUBB2B TPBG CD93 RELN
HAL ATP1A1 HS2ST1 CNTN1 KRT2 SFRP1 PTCH1 TGFBR3 SPINK5 F3 GAL ANXA1 TMEM45A KDM5D PRDX2 RBMS1 TFPI MEN1 RAPGEF5 SEMA3G PIPOX CDH3 RASSF2 DPYSL3 SERPINB4
CXCL12 CALML5 C7 ALDH1A3 SORBS1 GATM DSG1 PLAT NTRK2 TFF3 OXTR C1orf115 TACC1 RET SORD SPARCL1 DEFB4A SERPINA1 LYVE1 LY6D ABCA8 CD36 TFAP2C LGALS13 SCD5
ANO1 ACTG2 CXCL6 CDH2 RNF167 KRT5 CTSC OGFOD1 NRN1 RUBCNL PRPS2 TNC PEBP1 PCSK5 LAMP3 IFI27 PODXL BEX1 PADI2 CXADR NPY1R EGR3 EIF5A TCTN2 MGP
MOXD1 SLC43A3 TOX CNR1 ARHGEF6 CLDN10 IRS2 SYNM S100B SLC4A4 GLDC CH25H ALCAM LGALS3BP PDZD2 TFDP1 SRPX TNFSF10 RGS5 ASAP1 PITX3 ITIH5 TMBIM6 PLPBP COL15A1
TRIM36 LCE2B DDX21 CEACAM5 MARCKS TCN1 GABRP C1S WEE1 THBD GPM6B PBX3 GAP43 GPC3 NLGN4X EGR2 C3 SPAG16 HELLS ASH2L MYH11 LHFPL6 PDZK1IP1 DIRAS3 EIF4EBP1
PAH ACAA1 HSPD1 TRIM14 GPR183 CX3CR1 SPARC CX3CL1 BBOX1 BEX3 HOXA5 ADH1B RNASET2 CHRDL1 TCF7 GGH FGFR1 COL3A1 FABP1 ABLIM1 NANOG PALMD CTSG MSX1 MT1M
NOLC1 PEG3 MAB21L2 UGT2B28 SEMA3A OASL CEP15 PSMA7 IFIT3 PI3 TMED2 NID1 GALNT6 PTDSS1 ARHGDIB NFIB FBLN5 MYO1C IL36G CSPG5 GREB1 ANK2 RFWD3 KRT10 COL21A1
SPRR2B LARS1 IGF1 CHP1 UGT2A3 TFCP2L1 HSPA2 ACTB MATN2 LMO2 TERT C6orf62 PID1 GIMAP5 CADM1 OLFML3 L1TD1 ERGIC2 DSC1 SELENOP PLIN2 PHLPP1 EPRS1 TP53

Set: ACP5
acid phosphatase 5, tartrate resistant. This gene encodes an iron containing glycoprotein which catalyzes the conversion of orthophosphoric monoester to alcohol and orthophosphate. It is the most basic of the acid phosphatases and is the only form not inhibited by L(+)-tartrate. [provided by RefSeq, Aug 2008] (NCBI Entrez Gene Database, 54)
Link: https://ncbi.nlm.nih.gov/gene/54
